Gene list: Fumaric acid_A549
Species: Homo sapiens
Database: Harmonizome dataset Tahoe Therapeutics Tahoe 100M Perturbation Atlas
Description: Fumaric acid perturbation in A549 cell line (Tahoe Therapeutics)
Set type: drug perturbation
Association: gene-drug perturbation associations by differential expression of gene following drug perturbation
Measurement: gene expression by RNA-seq

Increased expression (100):
- SERPINE1 (serpin family E member 1)
- TNIP1 (TNFAIP3 interacting protein 1)
- EEF2 (eukaryotic translation elongation factor 2)
- MYH9 (myosin heavy chain 9)
- SMAD3 (SMAD family member 3)
- TMSB10 (thymosin beta 10)
- CRIM1 (cysteine rich transmembrane BMP regulator 1)
- TRIO (trio Rho guanine nucleotide exchange factor)
- PLEC (plectin)
- GPRC5A (G protein-coupled receptor class C group 5 member A)
- ANKRD11 (ankyrin repeat domain 11)
- MSN (moesin)
- NAV2 (neuron navigator 2)
- MCL1 (MCL1 apoptosis regulator, BCL2 family member)
- NONO (non-POU domain containing octamer binding)
- HNRNPA1 (heterogeneous nuclear ribonucleoprotein A1)
- RPL23 (ribosomal protein L23)
- HNRNPA2B1 (heterogeneous nuclear ribonucleoprotein A2/B1)
- RPL3 (ribosomal protein L3)
- PTPRJ (protein tyrosine phosphatase receptor type J)
- ACTG1 (actin gamma 1)
- FLNA (filamin A)
- KRT8 (keratin 8)
- SAMD4A (sterile alpha motif domain containing 4A)
- ARHGAP26 (Rho GTPase activating protein 26)
- MT2A (metallothionein 2A)
- SHB (SH2 domain containing adaptor protein B)
- SRRM2 (serine/arginine repetitive matrix 2)
- ASPH (aspartate beta-hydroxylase)
- EEF1G (eukaryotic translation elongation factor 1 gamma)
- MT1X (metallothionein 1X)
- KRT18 (keratin 18)
- LOC112694756 (uncharaterized LOC112694756)
- POTEF (POTE ankyrin domain family member F)
- PKM (pyruvate kinase M1/2)
- EEF1A1 (eukaryotic translation elongation factor 1 alpha 1)
- PCBP2 (poly(rC) binding protein 2)
- PFN1 (profilin 1)
- PABPC1 (poly(A) binding protein cytoplasmic 1)
- KIRREL3 (kirre like nephrin family adhesion molecule 3)
- ABTB2 (ankyrin repeat and BTB domain containing 2)
- KRT7 (keratin 7)
- RPS19 (ribosomal protein S19)
- HUWE1 (HECT, UBA and WWE domain containing E3 ubiquitin protein ligase 1)
- CTBP2 (C-terminal binding protein 2)
- UBR5 (ubiquitin protein ligase E3 component n-recognin 5)
- ACTN4 (actinin alpha 4)
- PTK2 (protein tyrosine kinase 2)
- TMSB4X (thymosin beta 4 X-linked)
- EIF4G2 (eukaryotic translation initiation factor 4 gamma 2)
- FLNB (filamin B)
- RPL11 (ribosomal protein L11)
- HIVEP2 (HIVEP zinc finger 2)
- PPP1R15A (protein phosphatase 1 regulatory subunit 15A)
- MINK1 (misshapen like kinase 1)
- EGR1 (early growth response 1)
- NUP58 (nucleoporin 58)
- MPRIP (myosin phosphatase Rho interacting protein)
- ECT2 (epithelial cell transforming 2)
- SPAG9 (sperm associated antigen 9)
- KCNMA1 (potassium calcium-activated channel subfamily M alpha 1)
- BCL2L1 (BCL2 like 1)
- HNRNPU (heterogeneous nuclear ribonucleoprotein U)
- PPP6R3 (protein phosphatase 6 regulatory subunit 3)
- ANXA1 (annexin A1)
- DYNC1H1 (dynein cytoplasmic 1 heavy chain 1)
- SOD2 (superoxide dismutase 2)
- SEPTIN9 (septin 9)
- TBC1D22A (TBC1 domain family member 22A)
- LUC7L3 (LUC7 like 3 pre-mRNA splicing factor)
- NPM1 (nucleophosmin 1)
- RFFL (ring finger and FYVE like domain containing E3 ubiquitin protein ligase)
- ADAM17 (ADAM metallopeptidase domain 17)
- GLS2 (glutaminase 2)
- BHLHE40 (basic helix-loop-helix family member e40)
- HNRNPA3 (heterogeneous nuclear ribonucleoprotein A3)
- RLIM (ring finger protein, LIM domain interacting)
- VCL (vinculin)
- RPL13A (ribosomal protein L13a)
- SUPT5H (SPT5 homolog, DSIF elongation factor subunit)
- LMNA (lamin A/C)
- SPTBN1 (spectrin beta, non-erythrocytic 1)
- PRKAR1A (protein kinase cAMP-dependent type I regulatory subunit alpha)
- USP9X (ubiquitin specific peptidase 9 X-linked)
- NFKBIZ (NFKB inhibitor zeta)
- CMIP (c-Maf inducing protein)
- SHANK2 (SH3 and multiple ankyrin repeat domains 2)
- PICALM (phosphatidylinositol binding clathrin assembly protein)
- MYO10 (myosin X)
- PGK1 (phosphoglycerate kinase 1)
- RPL7 (ribosomal protein L7)
- PMM2 (phosphomannomutase 2)
- GNPDA1 (glucosamine-6-phosphate deaminase 1)
- WDR43 (WD repeat domain 43)
- DHX15 (DEAH-box helicase 15)
- AKAP13 (A-kinase anchoring protein 13)
- ACTN1 (actinin alpha 1)
- STEAP3 (STEAP3 metalloreductase)
- CD59 (CD59 molecule (CD59 blood group))
- YWHAG (tyrosine 3-monooxygenase/tryptophan 5-monooxygenase activation protein gamma)

Decreased expression (100):
GAPDH, PDE4D, AKAP12, EFNA5, VIM, RAI14, PARP14, CA12, OSMR, PAPPA, CYP24A1, HSP90B1, HSPA5, ITGA2, IGFBP4, BTG1, ERO1A, NCOA7, RIGI, BASP1, PITPNC1, ANXA4, RRBP1, RIN2, SCD,
PLOD2, NAMPT, ZMYND8, FBXL2, ATP1B1, NRP1, HIP1, MYO9A, IER3, PTBP3, MINDY2, PNRC1, ZBTB20, HIF1A, EHBP1, TANC2, NT5C2, PLSCR1, STAT1, GCC2, BMERB1, CD99, CANX, KLF7, TAS2R14,
GPRIN3, NF1, CP, P4HA1, EGFR, DUSP16, ANKHD1, PTGS2, ZNF638, WSB1, NDRG1, NT5C3A, ERC2, CLDN1, FN1, SMURF1, PARP4, KDM7A, BICC1, HLA-E, MYO1E, LMAN1, HGSNAT, TDRD7, GPATCH8,
RPS29, ITFG1, GOSR1, IRF2BP2, BRAF, MAP4, CD55, PDE10A, EXOC6B, SCAF11, LGR4, RSL1D1, GPCPD1, JMJD1C, EIF2AK2, LPGAT1, RPL38, DDX17, SERPINB9, RAB1A, RSPO3, KRT81, DNAAF9, MTDH, GNAS
